Set: CPC004 VCAP 6H-toremifene-10.0
Species: Homo sapiens
Database: Enrichr library LINCS L1000 Chem Pert
Set type: genes differentially expressed after treatment with a drug or compound
Resource: https://clue.io/

Up-regulated or higher (34):
EP400, CASQ2, DNAJC9, RASGRF1, ZNF862, CLTA, ARHGAP33, ABHD2, MSH6, CDK2, CDHR1, PRPF18, CA12, AOX1, CEP135, GNB5, HBB, ZNF83, FICD, BATF, CBFA2T2, NAXD, ARHGAP28, C6orf62, DDX18,
CACYBP, CRISP1, PTGES, ABL1, CIZ1, DSG2, ZNF821, CFAP45, CHRDL1

Down-regulated or lower (18):
AASS, AFF1, ANO10, BEX4, CCHCR1, CD7, CEND1, CHD5, CLOCK, DHDDS, FHL2, GYS1, HUS1, ITGA2B, JPT2, PCMT1, SNTB2, SRCAP
